Organism: Homo sapiens
Source: Harmonizome dataset Carcinogenome Chemical Perturbation Carcinogenicity Signatures
Set type: small molecule perturbation
Association: gene-small molecule perturbation associations by differential expression of gene following small molecule perturbation
Measurement: gene expression by L1000 assay

Increased expression (28):
CASP2, C2CD2, MAMLD1, PPP2R5E, ABHD6, SSBP2, GFOD1, MDM4, COMP, MTA2, FOS, STRN3, STAMBP, RBBP5, ACOT13, SCG2, EOLA1, GPATCH2L, SRP9, NUS1, WDR76, LSM2, EXOC5, PRKRA, HNRNPH1,
ITGA7, SOX3, SKIC8

Decreased expression (14):
- TIPARP (TCDD inducible poly(ADP-ribose) polymerase)
- SGK1 (serum/glucocorticoid regulated kinase 1)
- HSPA1A (heat shock protein family A (Hsp70) member 1A)
- CAB39 (calcium binding protein 39)
- ACAA1 (acetyl-CoA acyltransferase 1)
- COTL1 (coactosin like F-actin binding protein 1)
- IER3 (immediate early response 3)
- CDC25B (cell division cycle 25B)
- GRWD1 (glutamate rich WD repeat containing 1)
- FAIM (Fas apoptotic inhibitory molecule)
- SORBS3 (sorbin and SH3 domain containing 3)
- FPGS (folylpolyglutamate synthase)
- TICAM1 (TIR domain containing adaptor molecule 1)
- RBM15B (RNA binding motif protein 15B)

Gene set: CRCGN015_MCF10A.TP53.M_24H:H23
CH-223191 33.62 um perturbation at 24 h in MCF10A.TP53.M (Carcinogenome)
